Organism: Homo sapiens
Source: Enrichr library LINCS L1000 Chem Pert
Set type: genes differentially expressed after treatment with a drug or compound
Resource: https://clue.io/

Up-regulated or higher (19):
ALDOB, EMG1, PTMA, RNF19A, HBS1L, RGS9, TALDO1, CARMIL1, GFAP, TANC2, DNM1L, AAK1, ETF1, RASA1, RASGRF1, ITGB4, PDE4DIP, ACO2, NFIB

Down-regulated or lower (40):
- DPM3 (dolichyl-phosphate mannosyltransferase subunit 3, regulatory)
- CCDC81 (coiled-coil domain containing 81)
- HDGFL3 (HDGF like 3)
- CLDN5 (claudin 5)
- ADAMTS9 (ADAM metallopeptidase with thrombospondin type 1 motif 9)
- ATP8B4 (ATPase phospholipid transporting 8B4 (putative))
- EVX1 (even-skipped homeobox 1)
- ISL1 (ISL LIM homeobox 1)
- XK (X-linked Kx blood group antigen, Kell and VPS13A binding protein)
- CCHCR1 (coiled-coil alpha-helical rod protein 1)
- FUT9 (fucosyltransferase 9)
- AP3S2 (adaptor related protein complex 3 subunit sigma 2)
- KIFBP (kinesin family binding protein)
- PLEKHH3 (pleckstrin homology, MyTH4 and FERM domain containing H3)
- DENR (density regulated re-initiation and release factor)
- BTBD3 (BTB domain containing 3)
- CDC27 (cell division cycle 27)
- BCAT2 (branched chain amino acid transaminase 2)
- ATP6V1D (ATPase H+ transporting V1 subunit D)
- ADAMTS6 (ADAM metallopeptidase with thrombospondin type 1 motif 6)
- DCTN3 (dynactin subunit 3)
- HOMER2 (homer scaffold protein 2)
- CRB1 (crumbs cell polarity complex component 1)
- API5 (apoptosis inhibitor 5)
- MYDGF (myeloid derived growth factor)
- CADM4 (cell adhesion molecule 4)
- CREBBP (CREB binding lysine acetyltransferase)
- AIF1 (allograft inflammatory factor 1)
- ERAP1 (endoplasmic reticulum aminopeptidase 1)
- ADK (adenosine kinase)
- PTPRK (protein tyrosine phosphatase receptor type K)
- SMNDC1 (survival motor neuron domain containing 1)
- GATA3 (GATA binding protein 3)
- HSD17B12 (hydroxysteroid 17-beta dehydrogenase 12)
- CTTN (cortactin)
- AQP4 (aquaporin 4)
- DNAJC1 (DnaJ heat shock protein family (Hsp40) member C1)
- ERC2-IT1 (ERC2 intronic transcript 1)
- RAB27A (RAB27A, member RAS oncogene family)
- ADAMTS2 (ADAM metallopeptidase with thrombospondin type 1 motif 2)

Set: CPC017 MCF7 6H-tws119-10.0
